mesalazine
Homo sapiens, DSigDB

Evidence: expression signature from Connectivity Map microarrays

Down in HL60 cells (2):
- EIF4E (eukaryotic translation initiation factor 4E)
- RPS6KA2 (ribosomal protein S6 kinase A2)

Up in HL60 cells (3):
- RPL37A (ribosomal protein L37a)
- RPS11 (ribosomal protein S11)
- PNO1 (partner of NOB1 homolog)

Down in MCF7 cells (78):
- RBBP5 (RB binding protein 5, histone lysine methyltransferase complex subunit)
- ADNP (activity dependent neuroprotector homeobox)
- RCN2 (reticulocalbin 2)
- TOP2B (DNA topoisomerase II beta)
- THBS1 (thrombospondin 1)
- MTDH (metadherin)
- SMC2 (structural maintenance of chromosomes 2)
- PBK (PDZ binding kinase)
- ACTR3 (actin related protein 3)
- UNC50 (unc-50 inner nuclear membrane RNA binding protein)
- ARMC1 (armadillo repeat containing 1)
- DDX3X (DEAD-box helicase 3 X-linked)
- SYNCRIP (synaptotagmin binding cytoplasmic RNA interacting protein)
- GCLC (glutamate-cysteine ligase catalytic subunit)
- SLC9A6 (solute carrier family 9 member A6)
- MTA1 (metastasis associated 1)
- HSPA1A (heat shock protein family A (Hsp70) member 1A)
- YME1L1 (YME1 like 1 ATPase)
- SET (SET nuclear proto-oncogene)
- YY1 (YY1 transcription factor)
- EED (embryonic ectoderm development)
- KPNA2 (karyopherin subunit alpha 2)
- BUB1 (BUB1 mitotic checkpoint serine/threonine kinase)
- ZFP36L1 (ZFP36 like 1 zinc finger CCCH-type)
- U2SURP (U2 snRNP associated SURP domain containing)
- DICER1 (dicer 1, ribonuclease III)
- BIRC2 (baculoviral IAP repeat containing 2)
- PAPOLA (poly(A) polymerase alpha)
- ICE1 (interactor of little elongation complex ELL subunit 1)
- DLGAP5 (DLG associated protein 5)
- ZBTB11 (zinc finger and BTB domain containing 11)
- IER5 (immediate early response 5)
- BMI1 (BMI1 proto-oncogene, polycomb ring finger)
- DCPH1 (damage control phosphatase 1)
- CYP1B1 (cytochrome P450 family 1 subfamily B member 1)
- HSPA1B (heat shock protein family A (Hsp70) member 1B)
- ARPC2 (actin related protein 2/3 complex subunit 2)
- EPS8 (EGFR pathway substrate 8, signaling adaptor)
- CUL5 (cullin 5)
- GALNT7 (polypeptide N-acetylgalactosaminyltransferase 7)
- CSNK1A1 (casein kinase 1 alpha 1)
- SMS (spermine synthase)
- SUCLA2 (succinate-CoA ligase ADP-forming subunit beta)
- ZNF217 (zinc finger protein 217)
- SETP4 (SET pseudogene 4)
- HAT1 (histone acetyltransferase 1)
- PAK2 (p21 (RAC1) activated kinase 2)
- RBM3 (RNA binding motif protein 3)
- ANP32E (acidic nuclear phosphoprotein 32 family member E)
- IDS (iduronate 2-sulfatase)
- RANBP2 (RAN binding protein 2)
- YWHAB (tyrosine 3-monooxygenase/tryptophan 5-monooxygenase activation protein beta)
- IPO7 (importin 7)
- COMMD3-BMI1 (COMMD3-BMI1 readthrough)
- QKI (QKI, KH domain containing RNA binding)
- NACC2 (NACC family member 2)
- PSMC6 (proteasome 26S subunit, ATPase 6)
- SH3BGRL (SH3 domain binding glutamate rich protein like)
- GCH1 (GTP cyclohydrolase 1)
- BUB1B (BUB1 mitotic checkpoint serine/threonine kinase B)
- RNF6 (ring finger protein 6)
- HNRNPR (heterogeneous nuclear ribonucleoprotein R)
- TOB1 (transducer of ERBB2, 1)
- PRKDC (protein kinase, DNA-activated, catalytic subunit)
- PLS3 (plastin 3)
- HTATSF1 (HIV-1 Tat specific factor 1)
- PERP (p53 apoptosis effector related to PMP22)
- ABI1 (abl interactor 1)
- SEC23A (SEC23 homolog A, COPII component)
- RTN4 (reticulon 4)
- PTEN (phosphatase and tensin homolog)
- ISOC1 (isochorismatase domain containing 1)
- DLG1 (discs large MAGUK scaffold protein 1)
- DNAJC9 (DnaJ heat shock protein family (Hsp40) member C9)
- HMGB2 (high mobility group box 2)
- RBM12 (RNA binding motif protein 12)
- EIF5A (eukaryotic translation initiation factor 5A)
- CD164 (CD164 molecule)

Up in MCF7 cells (22):
TCF15, IK, RPLP2, MRPL41, RPS11, ARPC4, TMCO6, SCAND2P, RPS10, LINC00273, EIF5A, GUK1, H3-3A, TCF3, SCAPER, RMND5B, EEF1D, LOC254896, RPL27A, RPL14, TNFRSF10C, COX5B

Down in PC3 cells (2):
APP, TAF15
